Organism: Homo sapiens
Source: Enrichr library Old CMAP
Set type: genes differentially expressed after treatment with a drug or compound
Resource: http://www.broadinstitute.org/cmap/

Up-regulated or higher (100):
- POU4F2 (POU class 4 homeobox 2)
- PMS2P11 (PMS1 homolog 2, mismatch repair system component pseudogene 11)
- APOBEC2 (apolipoprotein B mRNA editing enzyme catalytic subunit 2)
- ZNF473 (zinc finger protein 473)
- PLCB3 (phospholipase C beta 3)
- PTBP3 (polypyrimidine tract binding protein 3)
- LRRC61 (leucine rich repeat containing 61)
- SLC5A5 (solute carrier family 5 member 5)
- PTPN11 (protein tyrosine phosphatase non-receptor type 11)
- ING2 (inhibitor of growth family member 2)
- FXR2 (FMR1 autosomal homolog 2)
- ALDH7A1 (aldehyde dehydrogenase 7 family member A1)
- OSMR (oncostatin M receptor)
- A2M (alpha-2-macroglobulin)
- VAMP2 (vesicle associated membrane protein 2)
- ALDOB (aldolase, fructose-bisphosphate B)
- CLUHP3 (CLUH pseudogene 3)
- ATAT1 (alpha tubulin acetyltransferase 1)
- SLC39A9 (solute carrier family 39 member 9)
- FABP7 (fatty acid binding protein 7)
- DHODH (dihydroorotate dehydrogenase (quinone))
- LINC00216 (long independently transcribed non-coding RNA 216)
- OGFR (opioid growth factor receptor)
- ADAMTSL4 (ADAMTS like 4)
- RPGRIP1L (RPGRIP1 like)
- ZNF821 (zinc finger protein 821)
- BLZF1 (basic leucine zipper nuclear factor 1)
- RUNDC3A (RUN domain containing 3A)
- EPB41L1 (erythrocyte membrane protein band 4.1 like 1)
- MPPE1 (metallophosphoesterase 1)
- RGS19 (regulator of G protein signaling 19)
- CD34 (CD34 molecule)
- PTPRO (protein tyrosine phosphatase receptor type O)
- RANGAP1 (Ran GTPase activating protein 1)
- CDC42EP2 (CDC42 effector protein 2)
- ASPSCR1 (ASPSCR1 tether for SLC2A4, UBX domain containing)
- AIF1 (allograft inflammatory factor 1)
- FBXO41 (F-box protein 41)
- OSGIN1 (oxidative stress induced growth inhibitor 1)
- RFXAP (regulatory factor X associated protein)
- AK2 (adenylate kinase 2)
- EDRF1 (erythroid differentiation regulatory factor 1)
- NRP2 (neuropilin 2)
- ELL (elongation factor for RNA polymerase II)
- BICC1 (BicC family RNA binding protein 1)
- DRD2 (dopamine receptor D2)
- MAN1A2 (mannosidase alpha class 1A member 2)
- APOD (apolipoprotein D)
- DST (dystonin)
- HNRNPA3P1 (heterogeneous nuclear ribonucleoprotein A3 pseudogene 1)
- SLC4A4 (solute carrier family 4 member 4)
- CAMK1D (calcium/calmodulin dependent protein kinase ID)
- ARL4C (ARF like GTPase 4C)
- KCNAB2 (potassium voltage-gated channel subfamily A regulatory beta subunit 2)
- HP1BP3 (heterochromatin protein 1 binding protein 3)
- LRP4 (LDL receptor related protein 4)
- TSC22D3 (TSC22 domain family member 3)
- POFUT1 (protein O-fucosyltransferase 1)
- CPLANE2 (ciliogenesis and planar polarity effector complex subunit 2)
- DOK5 (docking protein 5)
- KCNAB1 (potassium voltage-gated channel subfamily A regulatory beta subunit 1)
- ITPR1 (inositol 1,4,5-trisphosphate receptor type 1)
- CLCF1 (cardiotrophin like cytokine factor 1)
- HOXA9 (homeobox A9)
- KCNH6 (potassium voltage-gated channel subfamily H member 6)
- SSBP1 (single stranded DNA binding protein 1)
- KANSL1L (KAT8 regulatory NSL complex subunit 1 like)
- HOXC4 (homeobox C4)
- PLXNA2 (plexin A2)
- CPA4 (carboxypeptidase A4)
- CRTC1 (CREB regulated transcription coactivator 1)
- RALGAPA1 (Ral GTPase activating protein catalytic subunit alpha 1)
- SPTLC2 (serine palmitoyltransferase long chain base subunit 2)
- XAF1 (XIAP associated factor 1)
- OPA3 (outer mitochondrial membrane lipid metabolism regulator OPA3)
- TMEFF1 (transmembrane protein with EGF like and two follistatin like domains 1)
- POMT2 (protein O-mannosyltransferase 2)
- DDIT3 (DNA damage inducible transcript 3)
- KLK7 (kallikrein related peptidase 7)
- HMG20B (high mobility group 20B)
- AGMAT (agmatinase (putative))
- FNTB (farnesyltransferase, CAAX box, subunit beta)
- PLCL2 (phospholipase C like 2)
- C1QB (complement C1q B chain)
- GLG1 (golgi glycoprotein 1)
- CCDC93 (CCC complex scaffolding subunit CCDC93)
- DNASE1L3 (deoxyribonuclease 1L3)
- TNFRSF10C (TNF receptor superfamily member 10c)
- RAD52 (RAD52 DNA repair protein)
- CAV2 (caveolin 2)
- FXYD2 (FXYD domain containing ion transport regulator 2)
- S100A8 (S100 calcium binding protein A8)
- DYRK1A (dual specificity tyrosine phosphorylation regulated kinase 1A)
- SYT11 (synaptotagmin 11)
- CRHR2 (corticotropin releasing hormone receptor 2)
- DOK2 (docking protein 2)
- HLA-G (major histocompatibility complex, class I, G)
- CAPN15 (calpain 15)
- ELSPBP1 (epididymal sperm binding protein 1)
- CRABP1 (cellular retinoic acid binding protein 1)

Down-regulated or lower (100):
- ABHD18 (abhydrolase domain containing 18)
- ADGRG2 (adhesion G protein-coupled receptor G2)
- AFF4 (ALF transcription elongation factor 4)
- ANKRD13C-DT (ANKRD13C divergent transcript)
- APBB3 (amyloid beta precursor protein binding family B member 3)
- ARID3B (AT-rich interaction domain 3B)
- B3GNT4 (UDP-GlcNAc:betaGal beta-1,3-N-acetylglucosaminyltransferase 4)
- BAG4 (BAG cochaperone 4)
- BAHCC1 (BAH domain and coiled-coil containing 1)
- BCL2L2 (BCL2 like 2)
- CAPN5 (calpain 5)
- CDK20 (cyclin dependent kinase 20)
- CENPT (centromere protein T)
- CNNM1 (cyclin and CBS domain divalent metal cation transport mediator 1)
- CPPED1 (calcineurin like phosphoesterase domain containing 1)
- CWF19L1 (CWF19 like cell cycle control factor 1)
- CXADR (CXADR cell adhesion molecule)
- EEF2KMT (eukaryotic elongation factor 2 lysine methyltransferase)
- EMSY (EMSY transcriptional repressor, BRCA2 interacting)
- FAM114A2 (family with sequence similarity 114 member A2)
- FAM169A (family with sequence similarity 169 member A)
- FBXL2 (F-box and leucine rich repeat protein 2)
- FOXRED2 (FAD dependent oxidoreductase domain containing 2)
- GABRB2 (gamma-aminobutyric acid type A receptor subunit beta2)
- GLRA1 (glycine receptor alpha 1)
- GMEB1 (glucocorticoid modulatory element binding protein 1)
- GNG4 (G protein subunit gamma 4)
- H2AC8 (H2A clustered histone 8)
- HMOX1 (heme oxygenase 1)
- HOXC10 (homeobox C10)
- HOXC8 (homeobox C8)
- INO80D (INO80 complex subunit D)
- KRT24 (keratin 24)
- KRT31 (keratin 31)
- LCP1 (lymphocyte cytosolic protein 1)
- LOC100170939
- LOC171220
- LOC729164
- LY6D (lymphocyte antigen 6 family member D)
- LYPLA2P1 (LYPLA2 pseudogene 1)
- LZTFL1 (leucine zipper transcription factor like 1)
- MAGI1 (membrane associated guanylate kinase, WW and PDZ domain containing 1)
- MBNL3 (muscleblind like splicing regulator 3)
- MBOAT2 (membrane bound glycerophospholipid O-acyltransferase 2)
- NALF1 (NALCN channel auxiliary factor 1)
- NDE1 (nudE neurodevelopment protein 1)
- NDST2 (N-deacetylase and N-sulfotransferase 2)
- NHEJ1 (non-homologous end joining factor 1)
- NUDT13 (nudix hydrolase 13)
- PARD6A (par-6 family cell polarity regulator alpha)
- PDE12 (phosphodiesterase 12)
- PIGZ (phosphatidylinositol glycan anchor biosynthesis class Z (Gwada blood group))
- PITX2 (paired like homeodomain 2)
- PLCG2 (phospholipase C gamma 2)
- PLEKHA6 (pleckstrin homology domain containing A6)
- PLEKHO1 (pleckstrin homology domain containing O1)
- POLL (DNA polymerase lambda)
- PRF1 (perforin 1)
- PRR14L (proline rich 14 like)
- PRRG2 (proline rich and Gla domain 2)
- PRSS22 (serine protease 22)
- RCC1L (RCC1 like)
- RIGI (RNA sensor RIG-I)
- RNF170 (ring finger protein 170)
- RNF19A (ring finger protein 19A, RBR E3 ubiquitin protein ligase)
- RUSC2 (RUN and SH3 domain containing 2)
- SEC61A2 (SEC61 translocon subunit alpha 2)
- SEMA6D (semaphorin 6D)
- SLC3A1 (solute carrier family 3 member 1)
- SLC68A1 (solute carrier family 68 member 1)
- SLC9A1 (solute carrier family 9 member A1)
- SMUG1 (single-strand-selective monofunctional uracil-DNA glycosylase 1)
- SPATA7 (spermatogenesis associated 7)
- SPTLC3 (serine palmitoyltransferase long chain base subunit 3)
- ST3GAL5 (ST3 beta-galactoside alpha-2,3-sialyltransferase 5)
- STIM1 (stromal interaction molecule 1)
- STK25 (serine/threonine kinase 25)
- STX1A (syntaxin 1A)
- SULT1E1 (sulfotransferase family 1E member 1)
- SUN2 (Sad1 and UNC84 domain containing 2)
- SYNGR3 (synaptogyrin 3)
- TNKS2 (tankyrase 2)
- TPST1 (tyrosylprotein sulfotransferase 1)
- TRAIP (TRAF interacting protein)
- TRAPPC14 (trafficking protein particle complex subunit 14)
- TRIM36 (tripartite motif containing 36)
- TTC33 (tetratricopeptide repeat domain 33)
- TUBA3C (tubulin alpha 3c)
- UBE2L6 (ubiquitin conjugating enzyme E2 L6)
- UBQLN4 (ubiquilin 4)
- URM1 (ubiquitin related modifier 1)
- USB1 (U6 snRNA biogenesis phosphodiesterase 1)
- VLDLR (very low density lipoprotein receptor)
- ZBTB39 (zinc finger and BTB domain containing 39)
- ZNF34 (zinc finger protein 34)
- ZNF394 (zinc finger protein 394)
- ZNF639 (zinc finger protein 639)
- ZNF74 (zinc finger protein 74)
- ZNF747 (zinc finger protein 747)
- ZSCAN31 (zinc finger and SCAN domain containing 31)

Gene list: metformin-5487
